# GSE102505 4 V 2 TUNICAMYCIN HUMAN

Organism: Homo sapiens
Source: Enrichr library RummaGEO DrugPerturbations 2025
Set type: genes differentially expressed after treatment with a drug or compound
Resource: https://rummageo.com/

Up-regulated or higher (29):
IGSF9B COL23A1 CCDC102B KIF21A ATP2B1 ZEB1 NOVA1 ZNF711 REV3L NCAM1 SLC25A27 CLU CHCHD10 PPP1R15A EGFR PTN CA12 CPNE7 NAMPT C1orf115 PTPN13 POU3F3 NKD2 ZIC1 CDHR1
GNG4 VWA1 SLC4A4 PAG1

Down-regulated or lower (1707):
AAGAB, ABCA1, ABCC3, ABCD3, ABHD2, ACADM, ACBD3, ACCS, ACOT8, ACP6, ACSL3, ACTL6A, ACTN1, ACTN4, ACTR2, ADAM12, ADAM19, ADAMTS12, ADAMTS16, ADAMTSL1, ADARB1, ADD2, ADD3, ADGRV1, ADI1,
ADM, ADTRP, AFAP1, AGGF1, AGL, AGO1, AGO3, AGPAT3, AGPAT5, AGPS, AHCYL1, AIDA, AIFM2, AIRIM, AK2, AK3, AK4, AKAP12, AKIP1, AKIRIN1, AKR1C3, AKT2, AKT3, ALCAM, ALDH1A3,
ALG5, ALKBH4, ALKBH5, ALKBH8, AMIGO2, AMOT, AMOTL2, ANAPC11, ANGPT1, ANK1, ANK3, ANKFY1, ANKRD1, ANLN, ANO4, ANP32A, ANP32E, ANTXR1, ANXA1, ANXA2, AP1S2, AP2M1, AP3B1, AP4E1, AP5Z1,
API5, APOOL, APTX, ARB2A, AREG, ARF3, ARHGAP10, ARHGAP11A, ARHGAP18, ARHGAP29, ARHGAP35, ARHGDIB, ARHGEF28, ARID1A, ARID5B, ARIH2, ARL14EP, ARL4C, ARL6IP5, ARMCX5, ARPC2, ARPC4-TTLL3, ARPC5, ARSJ, ARSL,
ASAP1, ASAP2, ASB1, ASB7, ASF1B, ASH2L, ASPH, ASPHD2, ASPM, ASXL1, ATAD2, ATG13, ATG5, ATMIN, ATOH8, ATP1A4, ATP1B1, ATP1B3, ATP5F1E, ATP5IF1, ATP5MC3, ATP5MG, ATP5PB, ATP6AP2, ATP6V0E1,
ATP7A, ATXN7, AUNIP, AURKA, AZIN1, B3GALT6, B4GALT1, B4GALT5, B9D2, BACE1, BACE2, BAD, BAG1, BAG2, BARD1, BASP1, BCAP31, BCAR3, BCS1L, BDH1, BDNF, BECN1, BHLHE40, BHLHE41, BICD1,
BIRC5, BIRC6, BLM, BLOC1S6, BNC2, BNIP3, BNIP3L, BOLA3, BRCA1, BRCA2, BRINP3, BRK1, BRWD3, BTBD3, BTBD7, BUB1, BZW2, C11orf24, C11orf58, C12orf75, C19orf12, C1GALT1, C1QTNF1, C21orf91, C5orf46,
C8orf82, C9orf40, C9orf78, CACNA2D4, CADM1, CADPS, CADPS2, CALHM5, CALU, CAMLG, CAND1, CANT1, CANX, CAP1, CAPN12, CAPRIN1, CAPZA1, CAPZB, CASP6, CAV1, CAV2, CAVIN1, CAVIN2, CBARP, CBR1,
CBX1, CBX3, CCDC125, CCDC160, CCDC18, CCDC34, CCDC80, CCDC91, CCHCR1, CCN2, CCNA2, CCNB1, CCNC, CCND1, CCND3, CCNJL, CCT2, CCT4, CCT6A, CD109, CD24, CD274, CD44, CD59, CD99,
CDC27, CDC50A, CDC5L, CDC6, CDCA2, CDCA7L, CDCA8, CDH10, CDH11, CDH19, CDH4, CDK1, CDK2AP1, CDK6, CDKN3, CDON, CEBPD, CELF1, CEMIP2, CENPB, CENPE, CENPF, CENPI, CENPO, CENPS-CORT,
CENPU, CENPW, CEP135, CEP15, CEP152, CEP55, CEP57L1, CEP70, CEP78, CETN3, CFH, CGNL1, CHAC1, CHCHD7, CHD3, CHEK1, CHID1, CHMP1A, CHMP5, CHN1, CHORDC1, CHST12, CHST3, CILK1, CIMIP2A,
CIP2A, CKAP2, CKAP2L, CKAP4, CKAP5, CLCC1, CLEC1B, CLINT1, CLIP4, CLMP, CLOCK, CLSPN, CLSTN1, CLTA, CLTC, CMTM7, CNN2, CNN3, CNOT6, CNPY2, CNTN1, COL11A1, COL12A1, COL13A1, COL14A1,
COL1A2, COL4A6, COL5A1, COL5A2, COL7A1, COL8A1, COLGALT2, COMMD3-BMI1, COMMD4, COMMD5, COMMD7, COMMD9, COPB1, COPB2, COPS2, COPS3, COX20, COX6B1, COX6B2, COX7B, COX7C, COXFA4, CPA6, CPNE3, CPQ,
CRACD, CREB3L2, CREB3L4, CREBL2, CRIPT, CRK, CRYBG1, CSDE1, CSE1L, CSNK1A1, CSRP2, CSTF1, CSTF3, CTBS, CTDNEP1, CTDSPL2, CTHRC1, CTNNAL1, CTNND1, CTNND2, CTNS, CTSB, CTSC, CTSO, CTSZ,
CTTN, CTTNBP2NL, CUL4B, CXXC1, CYB5B, CYBRD1, CYCS, CYP27A1, CYRIB, DAB2, DACH1, DAG1, DAZAP1, DAZAP2, DBN1, DBNL, DCAF13, DCAF15, DCBLD1, DCBLD2, DCLK1, DCPS, DCTN2, DCUN1D1, DDA1,
DDAH1, DDOST, DDX3Y, DDX41, DENND5B, DENR, DEPDC1, DEPP1, DERL1, DFFA, DHCR24, DHDDS, DHFR, DHRS2, DHRS3, DIAPH1, DIAPH3, DKK1, DLAT, DLC1, DLG1, DLGAP5, DLL3, DMRTA1, DNAAF10,
DNAAF19, DNAAF5, DNAJA1, DNAJB4, DNAJC24, DNAJC5, DNAJC8, DNAJC9, DNASE2, DNM3, DONSON, DPYD, DPYSL3, DR1, DRC9, DSCC1, DSE, DSN1, DSTN, DUT, DYNC1I1, E2F1, ECE1, ECHDC1, ECHS1,
ECT2, EDIL3, EDN1, EED, EEF1AKMT2, EEF1AKMT3, EEIG1, EFEMP1, EFHD2, EFNB2, EFR3A, EFTUD2, EHD1, EHD4, EI24, EID1, EID2, EIF1AX, EIF1AY, EIF2A, EIF2AK1, EIF2AK2, EIF2B5, EIF3B, EIF3I,
EIF3J, EIF3M, EIF4A1, EIF4G1, ELL2, ELOA, EMC3, EME1, EML5, EMP1, ENAH, ENDOD1, ENO1, ENOSF1, ENOX2, ENY2, EOLA1, EPB41L2, EPB41L3, EPHA3, EPHA4, EPM2AIP1, EPN1, EPS8, EPSTI1,
ERBIN, ERLEC1, ERO1A, ETHE1, ETS2, ETV6, EVA1A, EWSR1, EXT2, EXTL1, EZR, FAABTP, FAF2, FAH, FAM107B, FAM111A, FAM111B, FAM114A2, FAM162A, FAM168A, FAM20B, FAM20C, FAM3C, FAM53B, FAM91A1,
FANCG, FARSB, FAT3, FBN1, FBXO25, FBXO3, FBXO32, FBXO45, FBXO5, FDX1, FEZ2, FGF13, FGF14, FGF5, FGFR3, FHL2, FIBCD1, FIGN, FILIP1L, FJX1, FKBP14, FKBP3, FLNB, FLOT1, FN1,
FNBP1L, FNDC3B, FOSL1, FOSL2, FOXA1, FOXC1, FOXG1, FOXL1, FOXM1, FOXO1, FOXO3, FOXP1, FRAS1, FRMD3, FRMD5, FSTL1, FUBP1, FUNDC1, FUNDC2, FURIN, FXR1, FYTTD1, FZD6, G2E3, GADD45GIP1,
GALK2, GALNT6, GAS2L3, GASK1B, GATA2, GATA3, GATC, GBE1, GBP1, GBP5, GCA, GCLM, GCNT1, GCNT2, GDE1, GEMIN4, GEMIN6, GEN1, GFAP, GFM1, GFPT2, GFRA1, GGCT, GGH, GID8,
GINS2, GINS4, GJD3, GLE1, GLIS3, GLRX3, GLTP, GMNN, GMPS, GNA12, GNAI2, GNAI3, GNAS, GNB1, GNB1L, GNB4, GNB5, GNG12, GNPDA1, GOLM2, GPC4, GPD2, GPER1, GPN1, GPRC5B,
GPX8, GRAMD2B, GRB10, GRB2, GRIK4, GRWD1, GSAP, GSTM3, GTF2F2, GTF2H5, GTSE1, GUCY1A2, GUCY1B1, GULP1, GXYLT2, H1-3, H2AJ, H3C7, H4C15, HACD3, HAS2, HAUS6, HCFC1R1, HCFC2, HDAC3,
HDAC9, HDDC3, HDGF, HDGFL3, HDLBP, HEPH, HEXIM1, HFE, HIF1A, HIF1AN, HIGD1A, HILPDA, HIPK3, HIVEP3, HJURP, HMGA2, HMGB1, HMGB3, HMGN2, HMGN5, HMMR, HNMT, HNRNPA0, HNRNPA2B1, HNRNPC,
HNRNPD, HNRNPH1, HNRNPK, HNRNPM, HNRNPR, HNRNPUL1, HORMAD1, HOXA3, HOXB3, HOXB5, HOXB7, HOXB8, HOXD10, HOXD11, HOXD8, HOXD9, HP1BP3, HPCAL1, HPS1, HPS5, HRCT1, HS3ST1, HS3ST3A1, HS3ST3B1, HSBP1,
HSD17B12, HSD17B4, HSP90AA1, HSP90B1, HSPA4, HSPB8, HSPH1, HYPK, IAH1, ID1, IDH3A, IDS, IER2, IFFO2, IFT80, IGF2BP2, IGFBP5, IGFLR1, IKBIP, IL13RA1, IL18, IL6ST, IL7R, ILF3, INSIG1,
INSYN2B, IPO7, IQGAP1, IRAK1, IREB2, IRS1, ISG20L2, ITFG2, ITGA4, ITGAV, ITGB1, ITGB3BP, ITGB4, ITGB5, ITGB8, ITM2B, ITPK1, ITPRID2, IVNS1ABP, JADE2, JAK1, JARID2, JPT1, KANK2, KATNBL1,
KCNAB3, KCNH8, KCNK1, KCNMA1, KCNMB4, KCNN4, KCTD4, KCTD9, KDELR1, KDELR2, KDM2A, KDM5D, KHDC1, KHDRBS1, KHDRBS3, KHSRP, KIAA2013, KIF11, KIF14, KIF15, KIF1C, KIF20A, KIF20B, KIF2C, KIF3C,
KIF4A, KIFBP, KIRREL1, KLF9, KPNA2, KPNA6, KRT18, KRT8, KRT80, KRT81, KYAT1, LAMA4, LAMP2, LANCL3, LAPTM4B, LAYN, LDB3, LDHD, LDOC1, LEF1, LGALS1, LGR4, LHFPL6, LHX1, LHX9,
LIMCH1, LIMS1, LIN7C, LINGO2, LITAF, LLPH, LMCD1, LMNB1, LMNB2, LMO4, LMO7, LNPK, LOX, LOXL2, LOXL4, LPAR4, LPCAT2, LPIN1, LRATD1, LRCH3, LRP12, LRRC17, LRRC59, LRRCC1, LRRFIP1,
LRRFIP2, LSM3, LSM4, LTBP1, LTBP3, LTN1, LYPD1, LYPD6, LYSMD3, LZIC, MAD2L1, MAGEA11, MAGEA3, MAGEA6, MAGT1, MAML2, MAP1B, MAP3K13, MAP3K2, MAP3K4, MAP7D1, MAPKAP1, MAPRE2, MARCHF9, MARCKS,
MBNL1, MBNL2, MBOAT7, MCAM, MCC, MCCC1, MCFD2, MCM4, MCM7, MDH2, MECP2, MED12, MED13L, MED31, MED4, MED8, MEF2C, MEGF8, MEGF9, MEIS2, MESD, METTL15, MFAP3L, MFN1, MFSD2A,
MGP, MGST2, MICA, MICOS10-NBL1, MIER1, MIS18A, MKI67, MLLT11, MLLT3, MLXIPL, MMP2, MMP24OS, MNS1, MOB4, MOCOS, MOGAT1, MORF4L1, MOXD1, MPG, MPZ, MRC2, MRE11, MRGBP, MRPL1, MRPL11,
MRPL13, MRPL15, MRPL16, MRPL19, MRPL33, MRPL35, MRPL40, MRPL47, MRPL51, MRPS18B, MRPS18C, MRPS34, MSN, MSRB3, MTAP, MTBP, MTCH1, MTCH2, MTDH, MTF2, MTG2, MTMR2, MTPN, MTREX, MTRF1L,
MTRFR, MUC15, MUSK, MXD3, MYBL1, MYCBP, MYD88, MYH9, MYL6B, MYO10, MYO1E, MYOF, MYORG, NAA38, NACC2, NAIF1, NAP1L2, NAP1L4, NAT10, NAT14, NAV2, NBDY, NCAPD2, NCAPG, NCAPH,
NCEH1, NDC1, NDC80, NDRG3, NDUFA13, NDUFA2, NDUFAB1, NDUFB4, NDUFB9, NDUFC2, NEBL, NECAB1, NECTIN3, NEDD9, NEFL, NEGR1, NEK6, NEK7, NES, NEXN, NF2, NFIB, NFIX, NFKBIB, NFYB,
NIBAN1, NID1, NKAIN3, NKX6-2, NLGN1, NLN, NLRP2B, NME1, NMI, NMU, NNMT, NNT, NOL4L, NOL9, NOP10, NPB, NPC2, NPEPPS, NPTN, NR2E1, NR2F1, NR2F2, NR3C1, NRBP1, NRG1,
NRN1, NRP2, NSMCE2, NTAQ1, NTM, NTN4, NUAK1, NUCKS1, NUDT16, NUDT19, NUDT22, NUDT5, NUF2, NUP62, NUSAP1, OAZ2, ODF2, ODF2L, OGFRL1, OLFML2B, OPHN1, OPTN, ORMDL2, OSBPL10, OSMR,
OSTM1, OTUB1, OXCT1, OXR1, OXSR1, P3H1, P3H2, P3H4, P4HA1, P4HB, PABPC4L, PACSIN3, PADI2, PAF1, PAFAH1B1, PAFAH1B2, PAIP2, PALLD, PAPSS2, PAQR4, PARD6B, PARK7, PARL, PARPBP, PARVA,
PAWR, PBK, PBX1, PCDH10, PCDH11Y, PCDH15, PCDH20, PCDHA4, PCDHGA8, PCK1, PCLAF, PCYOX1, PCYT1A, PDCD10, PDCD2, PDE1C, PDGFD, PDGFRA, PDHA1, PDHX, PDIA3, PDIA6, PDLIM5, PDPK1, PDRG1,
PDZRN3, PECR, PEDS1, PEG10, PEX6, PFDN1, PFKP, PGAM4, PGK1, PGM1, PGM2L1, PHACTR4, PHAX, PHEX, PHF21A, PHF23, PHGDH, PHLDA1, PHLDB2, PICALM, PIF1, PIK3CB, PIK3CG, PIK3R1, PIMREG,
PINK1, PIPOX, PITPNA, PITRM1, PITX2, PKIA, PKM, PKN1, PKNOX1, PLAA, PLAAT3, PLAG1, PLAT, PLCE1, PLEKHA2, PLEKHB2, PLEKHS1, PLK1, PLK2, PLK4, PLOD1, PLOD2, PLPBP, PLPP4, PLPP6,
PLS3, PLXND1, PMEPA1, PML, POFUT1, POLE3, POLE4, POLR1A, POLR2H, POLR2L, POLR3G, POMP, POP5, POPDC1, POPDC3, POSTN, POTEF, POU3F4, PPA2, PPCS, PPFIA2, PPHLN1, PPIA, PPM1B, PPME1,
PPP1CB, PPP1R21, PPP1R7, PPP2CA, PPP2R1A, PPP2R2B, PPP3CA, PPP4R1, PPP6C, PRC1, PRDM16, PRDX1, PRICKLE2, PRKAR2A, PRPF38B, PRPF4, PRR11, PRR5L, PRR7, PRSS12, PRSS23, PRSS35, PSMA2, PSMA4, PSMA7,
PSMB10, PSMB2, PSMB6, PSMC3, PSMC4, PSMC6, PSMD1, PSMD11, PSMD12, PSMD2, PSMD8, PSME4, PSRC1, PTDSS1, PTGES3, PTGR1, PTP4A2, PTPMT1, PTPN1, PTPN14, PTPRJ, PTPRR, PTTG1, PUF60, PVR,
PXDN, PXMP2, PYDC1, QSER1, QSOX1, RAB10, RAB12, RAB1A, RAB20, RAB22A, RAB27A, RAB2A, RAB31, RAB33B, RAB6A, RAB8A, RABL3, RAD21, RAD51, RAD54B, RAI1, RAI14, RALGPS2, RAP1A, RAP1B,
RARS1, RASSF4, RASSF7, RASSF8, RB1CC1, RBAK-RBAKDN, RBBP5, RBIS, RBM15, RBM20, RBM24, RBMS1, RBMS3, RBMX, RCAN1, RDM1, RDX, RECQL, REEP5, REPS1, RFC2, RFC3, RFC5, RGMB, RGS4,
RHOQ, RIGI, RIPK2, RIPOR2, RLF, RMDN1, RNASE1, RNASE7, RNASEH1, RNASEH2A, RND3, RNF10, RNF11, RNF114, RNF135, RNF138, RNF139, RNF145, RNF181, RNF214, RNF216, RNF217, RNF24, RNF7, RNF8,
RNGTT, ROPN1, RORB, RPA3, RPAIN, RPL21, RPL22, RPL35A, RPL41, RPL7L1, RPRM, RPS20, RPS4Y1, RRAD, RRAGA, RRAGC, RRBP1, RRM1, RRM2, RSPH10B2, RTCA, RTF2, RTKN2, RTN3, RTN4,
RUFY1, RUMY3, RUNX1T1, S100A2, S100Z, SAAL1, SAE1, SAMD5, SAP18, SAP30L, SARNP, SATB1, SAXO1, SBNO1, SCAMP1, SCAMP2, SCD, SCRN1, SCUBE3, SDC2, SDF2, SDF4, SEC22B, SEC31A, SEC62,
SEC63, SELENOS, SEMA3B, SEMA3C, SEMA6B, SEPTIN2, SERAC1, SERBP1, SERF2, SERINC3, SERPINA5, SERPINE1, SERPINE2, SESN3, SET, SETD5, SF3A3, SF3B2, SFRP1, SGK1, SGO2, SH2D4A, SH3BGRL, SH3BP5, SH3GLB1,
SHB, SHC4, SHCBP1, SHLD2, SHLD3, SHOX2, SHROOM3, SHROOM4, SHTN1, SIK2, SIKE1, SIM1, SIN3B, SIRAL1, SIRPA, SIRT7, SIX1, SIX4, SKA2, SKA3, SKAP2, SKIC8, SKIL, SKP1, SLC12A6,
SLC16A1, SLC16A3, SLC17A5, SLC25A10, SLC25A11, SLC25A23, SLC25A32, SLC2A1, SLC33A1, SLC35D2, SLC35E1, SLC35F2, SLC46A3, SLC4A1AP, SLC4A7, SLC6A6, SLC9A7, SLCO1B3, SLCO5A1, SLF1, SLFN11, SLFN12, SLFN5, SLIT2, SLITRK6,
SLTM, SMAD3, SMAD6, SMAGP, SMARCA1, SMARCA2, SMC4, SMIM12, SMIM15, SMIM44, SMIM7, SMPD1, SMU1, SNAI2, SNAPC1, SNAPIN, SNF8, SNRNP27, SNRPA1, SNRPD2, SNRPE, SNRPF, SNRPG, SNTB2, SNX19,
SNX24, SNX3, SNX8, SOCS2, SORBS1, SORBS2, SORBS3, SOSTDC1, SOX3, SOX9, SPACA6, SPAG16, SPART, SPC25, SPDL1, SPECC1, SPNS1, SPOCK1, SPRING1, SPRYD7, SREBF1, SRGAP1, SRSF10, SRSF3, SS18L2,
SSR1, SSR3, SSX2IP, STAC, STAMBP, STARD13, STAU2, STC1, STC2, STIP1, STK16, STK17A, STK25, STK32A, STK40, STMN1, STOML1, STON1-GTF2A1L, STT3A, STX3, STXBP6, SUB1, SUCLG2, SUDS3, SUGP2,
SULF1, SULF2, SUMO2, SUPT5H, SUPT6H, SURF4, SUZ12, SVIP, SWAP70, SYCP2, SYCP3, SYF2, SYNCRIP, SYT1, SYTL2, SYTL5, SZRD1, TACC1, TACR1, TAF10, TAF1B, TAF9B, TALDO1, TAMM41, TAOK3,
TARDBP, TASP1, TATDN1, TAX1BP1, TAX1BP3, TBC1D1, TBC1D9B, TBCA, TBL1XR1, TBX15, TBX3, TCEAL6, TCP1, TEAD1, TENM2, TENM3, TENT5A, TERF1, TFAM, TFAP2A, TFB1M, TFCP2, TGFB1, TGFB2, TGFBI,
TGOLN2, THBS1, THG1L, THRB, THY1, TIFA, TIMM10, TIMM29, TIMM8B, TIPE1, TK1, TKFC, TLCD4, TLL1, TLN1, TLR4, TM2D3, TM4SF1, TMA7, TMCC1, TMCO4, TMED3, TMED7, TMED9, TMEM102,
TMEM107, TMEM132D, TMEM14B, TMEM154, TMEM167A, TMEM179B, TMEM223, TMEM258, TMEM41A, TMEM65, TMEM79, TMOD3, TMPO, TMPRSS15, TMPRSS4, TMTC1, TNFRSF10A, TNIK, TNIP1, TNPO1, TNRC6A, TNS3, TOM1L2, TOP2A, TOR4A,
TOX, TP53RK, TPBG, TPI1, TPM1, TPM2, TPM3, TPM4, TPT1, TPX2, TRA2A, TRAM2, TRAPPC2L, TRAPPC3, TRIB1, TRIM2, TRIM28, TRIM38, TRIM44, TRIM59, TRIM6-TRIM34, TRMT112, TRPM3, TRPS1, TSC22D1,
TSEN34, TSLIG1, TSPAN13, TSTD1, TTC1, TTC17, TTF2, TTLL7, TUBA1C, TUBA4A, TUBB, TUBB2A, TVP23C-CDRT4, TWF1, TXNDC17, TXNRD1, UACA, UAP1, UBA2, UBA52, UBAP1, UBASH3B, UBE2E3, UBE2Q1, UBE2R2,
UBE2S, UBE2V1, UBE2V2, UBL4A, UBXN11, UBXN2A, UBXN7, UCHL1, UCHL3, UGCG, UGP2, UGT8, UHMK1, UNC5C, UPF1, UPRT, UQCR10, UQCRB, UQCRC1, UQCRFS1, UQCRQ, USP1, USP13, USP14, USP28,
USP33, USP53, USP9Y, UTP11, UTP23, UTY, VANGL1, VASP, VAT1L, VCAN, VCL, VCP, VDAC3, VIM, VIT, VKORC1, VLDLR, VMP1, VOPP1, VPS13D, VPS37B, VPS72, VSIG10L2, VTA1, VWDE,
WASF2, WASHC5, WBP11, WBP1L, WDR3, WDR76, WDR82, WIPF2, WIPI2, WNT5A, WNT5B, WWTR1, XKR6, XPO1, XRCC5, XRCC6, YBX1, YES1, YIPF5, YIPF6, YWHAB, YWHAE, YWHAQ, YWHAZ, YY1,
ZBTB4, ZC3HAV1, ZCCHC17, ZDHHC3, ZDHHC5, ZFHX3, ZFHX4, ZFP82, ZFY, ZMAT2, ZMAT4, ZMIZ2, ZNF106, ZNF207, ZNF22, ZNF223, ZNF226, ZNF234, ZNF281, ZNF365, ZNF395, ZNF430, ZNF518B, ZNF544, ZNF548,
ZNF592, ZNF644, ZNF703, ZNF804A, ZWILCH, ZWINT, ZZZ3

Study: GSE102505
